Organism: Homo sapiens
Source: Enrichr library LINCS L1000 Chem Pert
Set type: genes differentially expressed after treatment with a drug or compound
Resource: https://clue.io/

Up-regulated or higher (134):
CALCRL TEDC2 ITGB3 PIP4K2B CMPK1 DMTN DGCR8 KCNK7 GRK6 NR3C1 AP2B1 CGREF1 PTPRC ANK1 ZNF586 ABAT MAMLD1 PPP6R1 KIR3DL1 AMZ2 C10orf95 COL1A1 ITIH4 PRCP COPS7B
AKR1C2 EPHA3 AGL IFT122 CA12 GZMK APIP GNAI3 CCNA2 ALB ZNF83 ACO2 ARHGAP28 APLP1 DENR BMAL1 PTPRF CRISP1 BAX CRH CAPZB BNIP3 FBXO24 CD2BP2 MPIG6B
CD93 C11orf71 CLEC16A PNLIPRP2 APBB2 DR1 VWA7 DICER1 PACSIN3 NMT1 DNMT3L GTF2H3 C2CD2L ATXN10 COPS8 COL18A1 ASAP3 RAB31 APOE ARL4C GHR IL1R1 FOXO4 CYLD CACYBP
DLGAP1 DST NPAS2 RASA1 CD3E DHRS12 KLK13 ZNF410 HCG4B TAF7L CCR9 AKAP17A NPM1 RHOV PDIA5 HSPH1 PLS1 CPNE3 FAM53B NR3C2 FAM135A KAT2B ZNF821 BACH2 CDKL3
APLNR BIRC2 IGHM BCL6 ZNF862 BAIAP2 PLEKHJ1 TIMCC ANK2 NR2F6 PPIG ZNF91 CHIT1 MAP3K4 NOTCH1 DBH GADD45A FASTKD1 GRIP2 ADSL MELK LONP2 CCNA1 ANGPTL4 DDX52
CCDC144A IGHD BAP1 LRFN4 TRIM2 NFIB EPOR ESRRA JMJD7

Down-regulated or lower (91):
ACKR1 ACO2 ADAM11 ADCY2 ADSL AGK ALDOC ALX3 APMAP ARHGAP25 ARHGAP32 ARHGAP33 ARID4B ATP2A3 ATP6V0E1 ATP9A B3GNT1 BAHCC1 CALM1 CASP3 CCHCR1 CD3G CD4 CETN2 CHD3
CLCNKB CLEC7A CMKLR1 CRBN CREB3L1 CUL9 CYFIP2 DMAC2L DNAH17 DNAI2 DNAJC4 DNM2 DOCK6 DSP DTX3 EIF4G1 EIF5A ELK4 EPS15 FAM149B1 FAM234B FBLN2 FBXO11 FBXW10B FOXM1
GAL GNG11 GNPDA1 H2AC16 HFE HILPDA HLA-DOA HLA-DRA HOXA10 HUNK IFNA2 IGHM JMJD6 KBTBD2 KCNK5 KRT4 LINC01565 MNAT1 NOC2L NOSIP NUSAP1 PAN2 PCM1 PDE4DIP PIGV
POLR2E PRB1 PRDX6 PUM2 RAB3GAP1 RFX5 SATB1 SMNDC1 ST8SIA2 TALDO1 TANC2 TBC1D1 TMCO1 TSPAN3 TUBB6 USP14

Gene set: CPC008 MCF7 6H-BRD-K33720394-10.0
